Organism: Homo sapiens
Source: KnockTF
Method: differential expression after knockdown or knockout of a transcription factor or cofactor; direction is not given

Most changed genes, in the source's order (500):
GRM4, SLC12A1, AJAP1, CR1, ST8SIA3, TMPRSS4, CNR1, MUC5B, WDR87, HGF, RGSL1, MUC6, ATP10A, FAM186A, ACSM2B, ST8SIA4, NHLH2, GPR26, A2ML1, SLC6A5, SCML4, IRS2, FCGR2B, GRIA3, ZIC1,
SLC47A2, KCNJ6, FLG, MYH13, TIGIT, KLB, LILRB5, MYH8, TECRL, CYP1B1, MYH4, CPNE6, CPB1, HFE, CAND2, CYSLTR1, ADAM33, HS3ST3B1, C8orf74, SLC6A19, SLC7A14, KIR3DX1, LILRB1, FCRL2, TCF7,
ERN2, SPATA18, C10orf105, WDR64, SLCO1C1, RGS11, HHEX, CD300LG, ABCA6, ENPP6, DSG4, RASAL3, ADIPOQ, AIRE, CHIA, CD84, PDZRN4, KCNS1, ELF5, SLC13A5, ADAM7, C1orf87, CYP8B1, ERMN, NEFM,
KCNA7, TLR8, BRDT, JAML, KIAA0087, SLC36A2, DSC1, PLEKHG6, FGL2, RGR, F11, SLAMF1, CYP11B1, CDH9, GIMAP8, SLC5A8, KCNJ9, CHRM2, MUSK, GCK, EPCIP, RGS1, SOX1, AADACL3, MOGAT2,
WFIKKN2, AIPL1, ZNF366, TRPM5, SEL1L2, HOPX, CCDC141, TEKT1, TCP10L3, CD302, CA14, CD3G, ASB11, LOC494141, RPS17, PAQR9, PIRT, SLC10A2, OPALIN, HEYL, USP9Y, VRTN, GABRA6, TRPM1, SOX10,
PNMA8A, CLEC12B, EOMES, CP, ZNF705G, PMP2, LRRC19, CYP2B6, UBASH3A, ENPP7, ASB18, DSC3, KLHL6, RAG2, SCNN1G, LANCL3, CLDN5, RFX4, TMPRSS11B, CNTN2, CD93, CFAP100, CLCA1, DCAF4L2, GALNTL5,
ASPG, FGL1, ART3, NPY5R, SLC28A2, ASB15, SERF1A, SACK1F, B3GALT2, SPRN, AQP9, PLGLB1, ZNF681, LILRB4, LOC283731, INA, OSTN, CD5, CCN6, SLC22A10, GDPD4, PRAMEF20, SIGLEC8, DNASE1L3, PCSK6,
LRRC31, SPMIP8, MLANA, CHRDL2, ASZ1, WEE2, AKAP4, MYH7, ELOA2, FLG2, GRHL2, ALOX15B, PADI2, FCGR1A, GBP6, EYA4, ZFR2, FBXO40, PIK3C2G, TIFAB, SLCO6A1, PAX6, LCN8, CYP11B2, OSR2,
CCL22, TAFA1, LOC151174, OLFM4, SULT1C4, MYOT, CMTM5, POU5F1, CT62, GJB4, FLI1, CFHR5, SHD, CSF3R, KCND2, PEAK3, FPR3, ZBTB32, CR1L, DBH, GJB7, IL40, PNMA8B, RTL4, HEY2,
CKMT2, FOXD4L3, SASH3, LOC613038, XCR1, NAA11, HP, CASR, ADRA1D, SLC13A4, LGALS9B, UGT1A1, ZFP42, SIGLEC1, ENTPD2, CRB1, PM20D1, SLC22A11, RPE65, TNNT3, CBLN1, UGT1A6, PCK1, FAM47A, HORMAD2,
PSG6, UGT2A2, PLA2G4D, KIR3DL1, HMGB4, BCL2L14, SP9, RXRG, KRT76, KPRP, GRIK3, SALL3, PRG4, SHH, OTOP3, HNF1A, CRIPTO, SHISAL2A, SOX21, EPHA7, CXCR1, ABCC12, UGT2B4, ACSM4, MYADML2,
BTNL3, CPA6, LRRC34, CLEC4E, TMC2, CBLIF, TBPL2, CFAP90, ZNF683, FCAR, ZNF431, SLC22A9, ZNF831, PPP1R3A, KRT38, SERPINA4, SNTN, STAB2, PLVAP, GPR149, KRT9, SLC36A3, MMP23B, RALYL, SLC6A3,
SERPINB13, ANGPT2, SPATA21, LINC03042, ZNF493, AGXT, GRM3, GJB1, CDC50B, CXCR4, EPHA3, CYP2A6, DOK2, DIPK1C, CD209, TMEFF2, VSIG4, FSD2, CFAP107, SYCP1, ITGAL, EVPLL, KRT72, ACTR3C, MFAP4,
TM4SF4, NFE2L3, ZBTB16, SEPTIN4, KCNC2, UGT3A1, NOBOX, HPGDS, FGF22, SPATA16, SVOPL, DIO3, ATP1A4, UGT1A7, NEUROD2, FLT3, CCK, PZP, PKP1, LHCGR, BFSP2, CLDN8, CACNA1S, LIX1, HHLA1,
TC2N, TMEM196, MRGPRX2, OPRM1, FAIM2, LIN28A, SPAG6, RDH8, ATAD3C, CBFA2T3, CAPN12, BIN2, PVRIG, ETV3L, PRSS21, HDC, BARHL2, TRH, SPRY4, IFIT1B, CCDC73, FCRL1, CAV3, NLRP7, AGXT2,
SEPTIN14, SPATC1, ATP4A, CLDN18, KBTBD12, FAM50B, APOA5, HSPA4L, CLUL1, ATP1B4, CCDC140, ZG16, CHIT1, GABRE, VAX1, DDX4, ACOXL, RHAG, SLC22A3, GFRAL, USP17L2, SH2D3A, NCR1, C1QTNF9, PSMA8,
TAC1, MORC1, SLC22A25, ACCSL, KLHL33, SERPINA6, MYBPC1, PRAMEF7, RBPJL, TSHR, EVC2, SLC25A31, SLC38A8, DLEU7, ZNF597, PRB2, CDH16, POTED, CLCA4, TSSK2, RIBC2, ZNF781, ZP4, BTBD17, TRPC7,
CHAD, SLC25A47, FAM3B, HHLA2, GPR171, RGS21, HTR1A, MUCL3, UTS2, RPTN, KRT35, ZNF737, CC2D2B, A4GNT, C3orf36, SLC22A7, NDST3, TRIM71, FMO3, CYP4B1, HAND1, SELENOV, C1orf105, VIL1, CHRM5,
LUZP4, SLC5A7, PCSK9, CCKAR, FREM3, ARR3, CRHR2, ZNF132, HTR3C, ACKR5, FUT2, TMEM108, FOXC2, MUC16, CLEC6A, LCN6, TFDP3, KCNK12, UROC1, PANX3, TEX56P, C9orf57, GKN2, STAP1, CACNG5,
WSCD2, FOXL1, LRRC3B, SLC6A1, ACSM2A, LPA, TNR, ASB14, IGF1, ADCY4, PROK2, GIMAP1, TNMD, TMEM213, SLC23A1, C6orf141, KRT31, SLITRK5, RGS22, CST9, FSHR, TMEM72, UGT1A10, EPHA1, REG3A

Perturbed factor: NFKBIA (DataSet_03_389)
